Organism: Homo sapiens
Source: BioGRID ORCS
Library: BARBEKO sgRNA library (Cytosine Base Editing-Mediated Gene KnockOut, knockout, AncBE4max)
Format: Pool, positive and negative selection
Genes scored: 17833
Analysis: ZFCiBAR
Hit criterion: Score.1 (FS (Fitness Score)) < -3.0 OR Score.1 (FS (Fitness Score)) > 3.0
Study: Xu P (2021), PMID 34155407

Hits (1878):
PDCD7, RNF113A, RUVBL1, SART3, EIF2B2, YAE1, ZNHIT2, COPA, UTP25, PSMC2, POLR1F, TRAPPC8, PREB, ZNF830, RPS19, UHRF1, ITGB5, MED11, RPS19BP1, NFS1, MEPCE, SMC4, WDR74, SF3B4, POLR3D,
GRWD1, CDC73, RPS8, PPP1R12A, MED12, TRAPPC1, WDR18, TUBG1, SLC7A6OS, NAA10, EIF3G, PFDN6, SRSF1, RPS4X, CDK7, SRSF3, CIAO1, IPO7, CLNS1A, DDX24, BYSL, SNAPC2, PLK1, RPS20, BRK1,
TRIAP1, EXOSC3, EIF3B, MED28, CENATAC, DNAJC17, KTI12, GPKOW, CCDC86, NKAP, TRMT112, POLR2B, GOSR2, MCM5, FXN, MED20, HSP90B1, PSMB3, NACA, POLR1C, RPL23, POLR2I, WWTR1, RPS2, SURF6,
ARF4, SNRPE, CHEK1, CCT8, AAMP, PES1, TOP1, MCM2, MED14, SMG6, RPL24, EMC3, TNPO3, TICRR, ACTR3, BNIP1, NUP133, HSPA9, CACTIN, POLR2A, ATP2A2, ILK, GAR1, PSMA1, CENPI,
SNRPC, MDN1, PSMA4, TXNL4A, UTP23, SARS1, RIOK2, FAU, ELL, TIMELESS, SSU72, RAN, CRKL, SNRNP25, RPS11, EIF3I, TOE1, CARS1, GEMIN5, INTS6, YY1, PSMB5, NCAPG, ALG1, RSL24D1,
NUP160, NOP53, HYOU1, EXOSC7, USP39, PRKAR1A, GINS2, INTS1, WDR12, CDC20, RBMX2, RPS29, ZNHIT6, DNAJC9, VCL, OIP5, CCT7, NDC1, USP8, NAF1, PPAN, SYS1, WDR77, PSMD4, EIF4G1,
RPS23, EIF4A1, NMD3, MCM6, EIF2B4, INTS5, GTF3C1, AK6, TUT1, RPLP2, DHX33, HARS1, UNC45A, THAP1, MAP3K2, BRF2, EXOSC4, TUBGCP6, SNAPC5, RPL10A, ATR, EGLN1, CDC16, KIN, PI4KA,
ORC1, RPS18, LAS1L, RPS5, ARCN1, POLE, CTU2, ALDOA, SF3A2, PRPF38A, RNMT, RPS13, ANAPC4, SF3B2, CSTF3, DYNLRB1, TOMM22, EIF2B3, EIF3D, ANAPC5, DDX10, SPDL1, TUBGCP5, TSEN54, KPNB1,
ZFC3H1, SUPT5H, EIF2B5, VPS13D, SNW1, PRPF19, MASTL, ABT1, CHAF1A, RANGAP1, EMC7, DONSON, CCNA2, DYNC1H1, FCF1, NUP88, ELP4, NDUFAB1, NOP14, XRCC5, WDR46, RPL13A, CDK4, ACTL6A, NOP16,
TAF8, UBA2, TIMM22, NOC4L, PSMG4, FDX2, NCAPH2, ATP6V0B, AFG2A, PSMD14, CDC123, LUC7L3, RPL10, RBM42, PHB2, SEC13, MCM3, NSL1, MYC, WDR36, RPN2, LSM7, CHMP4B, RIOK1, AATF,
STK11, SRP72, WDR43, ACTR2, LONP1, RPL7, EMG1, RNPC3, PGGT1B, RPS3, RAD51C, MTBP, NCBP2, PRPF8, ELMO2, CTC1, TGS1, GARS1, MAX, TCP1, BUB3, OGT, POLR2G, UFD1, VPS72,
TBCB, CDC6, SAE1, DCTN2, TSR2, SLC39A7, PSMD12, KDSR, CIAPIN1, MED9, SDAD1, RAC1, HAUS3, TBCD, METTL14, SACM1L, TAF1C, TRAPPC4, NUFIP1, NOM1, INTS8, RFC3, PSMC1, SEC61B, CDC7,
SSRP1, INTS4, CD2BP2, HTATSF1, UTP15, DDOST, NRDE2, AFG2B, UBTF, GTF3C4, SRP54, PUF60, DPAGT1, EXOSC2, NELFB, ALG14, FNTA, DCTN4, GPN2, EEF2, LEO1, PRPF31, RNPS1, RPLP1, ANLN,
MED26, RRS1, GNB1L, RAD51, XRCC6, AMOTL2, GTF2H1, HJURP, YKT6, WDR82, PSMB7, RPS27A, CDS2, TBCC, CENPE, RMP24, EIF3H, RPL3, MED17, POLA2, TTI2, TTC1, TERF2, PELO, MED6,
PPWD1, SFPQ, HNRNPU, TUBG2, SNRNP27, PMPCB, TNPO1, NUDCD3, TADA1, DDX3X, TUBA1B, FARSA, PAF1, XPO5, PAFAH1B1, NOL12, TAF12, PSMD11, USPL1, XAB2, CCT3, AKIRIN2, PSMB4, CWC22, ISG20L2,
SRSF7, CDIPT, RPL18A, DBR1, RBM22, RAE1, COPE, SIN3A, POLR3A, TRAPPC3, RABGGTA, MARS1, BIRC5, DDX56, E4F1, NUCLEOLIN, UBE2N, SNIP1, CKAP5, ISY1-RAB43, RPS28, TMA16, PSMG3, IK, ISCU,
TTC27, TOMM20, ELP5, AFG3L2, GTF2H4, IMP3, UBE2I, PNO1, USE1, MEAF6, GNL3L, GINS4, SLC35B1, NAPA, NOC3L, EIF5A, RRP12, SS18L2, SUGP1, POLR2J, RUVBL2, RPL7L1, GTF2F1, ALG2, UTP3,
CINP, THAP11, DCTN3, POLR1A, TAF4, NUP43, CUL1, NUP155, PISD, PCF11, PMF1, NOL7, GTF2F2, PRPF38B, GGPS1, MED31, VEZF1, GINS1, RPL8, MED30, UBA1, CENPA, KRAS, COG4, XRN1,
POLE2, CDK2, KCMF1, CDC40, WDR3, RBX1, SNRPB, GTF2E2, FARSB, LTV1, MED19, UTP20, CLSPN, RPL17, PFDN5, ANAPC11, PPP1R11, BCAS2, RCC1, DIDO1, SRD5A3, ATP6V0C, INCENP, MOB4, NOL10,
AFDN, SKIC8, RPS17, MED21, RRP36, NAA50, SRSF11, RPS15A, C19orf53, AARS1, CHAF1B, TIMM9, RPP40, RPL31, IARS1, RPS12, ARHGEF7, MED18, GTF2H3, MAK16, DKC1, BORA, EXOSC5, UPF1, NPLOC4,
TONSL, BUB1B, EEFSEC, DCLRE1B, AIFM1, STT3B, SNF8, SRBD1, MCM7, POLR1B, RAD21, NXF1, GEMIN6, TUBGCP4, EIF1AX, TIPARP, DDX55, DDX49, CYFIP1, TIMM13, CPSF2, POLR3H, UBL5, VBP1, PSMB6,
CDC42, CWC15, BRD8, DHX15, RANBP2, TIPIN, SAP18, PRMT5, CDK6, PABPN1, LAGE3, CUL2, EIF2S3, PHF5A, MED10, CCND1, EIF3F, BTAF1, EIF2S2, CHMP6, MED27, MED8, ARPC2, ARPC3, HSD17B12,
SRP14, RPLP0, MCMBP, TTI1, SMARCB1, TIMM44, OTUD5, NDC80, NAPG, ATP6V1A, RIC8A, CLP1, NOP56, ZNF622, CDAN1, MTREX, NR2C2AP, DCAF13, ZMYND8, ZWINT, CCT4, RRM2, EXOSC1, CDC50A, SF1,
GSPT1, PRKRA, FNTB, SUPT6H, ZFP36L1, CDH2, RPS26, HAUS7, RBBP4, CDK12, SPOUT1, WDR73, RPS15, RPL4, BOD1L1, ZC3H18, RPL23A, RPS9, PSMB1, SF3A1, VPS45, FAM50A, RPL12, FERMT2, GRPEL1,
DOCK5, YAP1, CDC45, MAU2, CNOT11, EXOSC6, SHOC2, SMC2, SRSF6, TIMM50, HEATR3, SKA3, ITGAV, BOP1, INTS11, PSMC4, SEC63, SRF, ATXN7L3, PPP4C, XPO1, NSMCE4A, BECN1, NFATC2IP, TADA3,
TLN1, DDX18, EMC4, DHX37, PKN2, CNEP1R1, SNAPC4, CENPK, COG3, DHX36, ELAVL1, DNAAF10, PSMG1, SIX3, SF3B1, EIF4A3, U2SURP, MED24, EIF3A, TPR, CCDC22, DNAJC8, SMNDC1, DHX38, KRI1,
SEC61A1, NCAPH, PSMA7, PIK3R4, CSNK2B, AASDHPPT, TIMM29, CDK9, PLRG1, ING3, RRP1, UXT, BCAP31, SMU1, CCT2, NRBP1, IPO13, CCNH, SPRTN, TSLIG1, THOC7, WDHD1, ATP6V1G1, CTNNBL1, NAA25,
NELFA, RPAIN, ESS2, DDX54, RBBP6, WDR1, LSM11, PARVA, SHQ1, LAMTOR2, UTP14A, ZC3H4, COG8, SNRNP200, RCL1, NOP10, PRPF18, NLE1, RRN3, CEBPZ, BANP, RARS1, EXOC2, PGAM1, PTPN1,
RCE1, TRMT5, CNOT10, RPL11, NHP2, PIK3C3, INTS9, RBBP8, SLBP, KANSL1, ERH, RPS14, GNA12, LARS1, BRAT1, NUBP2, RBMX, CHORDC1, GPN1, TPX2, TRAPPC11, NBAS, TMEM258, EPRS1, CHMP2A,
TCOF1, NCAPD3, MYH9, ZBTB35, BTG1, FOSL1, PSMA5, INTS15, INO80, ESPL1, PRPF4, DCTN5, PDCD11, MSN, PFN1, UFC1, C3orf38, INTS7, DOLK, HCFC1, POLR3F, ELP6, LSM4, HDAC3, ARHGEF12,
MPLKIP, RPL13, RAB7A, POLR3B, EP400, HINFP, TOMM40, SUPT16H, DDX51, NUP153, MRGBP, HSPA5, RAD1, SLU7, PSMD7, VPS28, NFRKB, NEDD1, SRP19, ABI1, WDR55, CCDC174, RFT1, RPP38, TP53RK,
TRIM37, NSF, WDR25, URM1, SRP68, NAE1, NPM1, QARS1, CFAP298, COMMD2, DOCK7, JUN, PSMC6, ELAC2, ESCO2, VMA22, UBIAD1, GTF2A2, DDX6, NKAPD1, INO80B, EIF4B, ELK3, POLR2C, RSL1D1,
PTPRJ, TOP3A, ATRIP, CENPT, RPL32, SON, MCRS1, PAXBP1, KLF10, CCNK, TTF1, NAA20, POP4, TERF1, PPP2CA, COPB2, SENP6, SAMM50, MIB1, RAPGEF6, EVA1A, ACTR5, ELP1, MEN1, EXOSC9,
DDA1, ZMAT2, RPAP1, WNK1, HEATR1, LTO1, RPS16, ICMT, PDRG1, ERCC6L, CERT1, VPS35, FRMD4A, RPL37, RPS21, ZC3H13, EPC2, WDR33, INO80E, ZNF207, RABGGTB, CFDP1, MPHOSPH10, COMMD9, PSMD6,
POLR1E, SLC29A4, MTOR, TAF5, MAPK7, ZNRD2, YEATS2, UFL1, WDR75, DDI2, TBC1D10B, DPH1, SDE2, GTF2E1, RPL30, CTNNB1, SEC16A, TUBE1, CDC5L, PABPC1, DUSP5, GPN3, LENG1, VARS1, DUSP1,
THOC2, DHX9, TSG101, RBM8A, AURKB, PSMD8, CKS1B, RETREG3, TSEN34, DARS1, GUK1, TBL3, SCFD1, TSEN15, FOXC2, RPL17-C18orf32, FTSJ3, KAT5, IARS2, HUWE1, CHMP3, SASS6, NCAPG2, PPIL2, COPZ1,
MIOS, EPC1, RNGTT, WBP4, PLK4, DPM2, LETM1, KIF23, ALG11, PDCL, EEF1G, SPEN, RRP9, POLR1G, DPH2, ZC3H3, HDLBP, GNL2, EAF1, ATXN10, GABPA, RRP7A, ASH2L, GABPB1, GOLT1B,
ATP1A1, YEATS4, ROMO1, PPRC1, TEAD3, ZNF407, PPIL4, SYNCRIP, PWP1, LIN7C, DHX16, AHCYL1, INTS2, SUGT1, EWSR1, DDX5, CMTR1, SNAP23, RFC4, SNUPN, MAT2A, BUD31, WEE1, MVK, RANBP1,
DDX52, POLA1, CDC23, PMPCA, CCAR1, MMS19, TANGO6, PCID2, NSMCE1, SFSWAP, NUP85, EIF4ENIF1, MEGF9, DCTN6, ALG13, TAF1, NUP62, CDK1, DNAJA3, TUBB, CMIP, EIF3M, CPSF6, RBM28, DNAJC11,
RNASEK, ABCF1, HDAC8, ELP2, NUDC, HNRNPH1, SET, NUP37, DMAP1, COPS3, MBD2, RFC2, RBM25, CTR9, OSBP, MARK3, HNRNPA2B1, GNB2, SP2, WDR4, RAD50, IWS1, PRPF3, TIMM10, PTPN23,
NUP93, PKNOX1, ARFRP1, COMMD7, MECOM, HAUS2, RPSA, BRD4, TFG, ATE1, ALG8, SF3B3, AAAS, MCPH1, MNAT1, SAMD4B, SPCS2, POLD1, WAC, SETDB1, IMMT, CUL4A, STIL, JUNB, RPAP2,
MAPK1, CHD2, CD63, SNX27, ZMAT5, ANAPC2, NOL8, UFSP2, WASHC4, IMP4, DDX21, BIRC6, RBM48, CTNND1, PTTG1, TADA2B, DDX20, LSM2, SMC3, CIAO3, FGFR1OP2, NUP54, ECT2, TRMT61A, RBBP7,
DPY30, HAUS5, MCM4, NUF2, RBM33, ATRX, GTPBP4, SNRPD2, EXOC8, DCP2, LSM14A, ABCE1, TBCE, CDT1, TARDBP, PYROXD1, NELFCD, BCCIP, PTK2, STRN4, NOPCHAP1, PAM16, TEDC2, TRRAP, PRKCE,
STAG1, CSNK2A1, PSMB2, PRDM16, SEH1L, NFYB, STX5, DDX27, FUBP1, TPT1, TAF1B, NUBP1, SSB, TAF2, YARS1, XRN2, EXOC4, FBL, NUP42, UBA6, CCP110, UBE2H, PSENEN, PDS5B, C9orf78,
COPB1, SNRNP40, DOCK10, PPIH, PRRC2B, CLTC, WBP11, CNOT1, CCNT1, RPF1, PPP2R1A, PDCD5, DDB1, RAP1GDS1, SMG5, ZBTB11, BUD23, DUT, RPS6KA3, RPL15, ARPC4-TTLL3, NDOR1, NUP35, MIS18BP1, SKP2,
NEURL4, ZC3H8, CCNB1, LPAR1, UVRAG, NUP188, CSTF1, PTMA, ABHD13, ARF1, MAD2L1BP, NAA15, USF2, ASXL2, POP5, SAFB, SIK2, KARS1, GEMIN4, KRR1, MSL1, EIF3L, EIF3E, SCAF8, TOB1,
PRKDC, ERCC2, CREB1, PAK4, PLK2, SRPRB, ZBTB17, UBE2D3, KMT2A, PRIM1, RSF1, GPI, URB2, NGDN, VPS35L, PCSK7, ZNF532, VHL, CTDNEP1, ADO, DCAF7, PRMT1, DHX35, EXOC3, TPRKB,
LEMD2, RTRAF, MCM10, CLASRP, PSMA6, TSC22D2, SNAPC3, ANAPC1, FNDC3B, RPL35, ELOC, PRMT9, JMJD1C, CHTF18, ATAD5, KIF4A, DHDDS, METTL1, KAT8, DRAP1, PHAX, HMGN2, CRK, CDC37, GLE1,
SPC24, MARK2, PSMC3, ARMC7, KNL1, SNU13, TLK2, TAF10, SRRT, SLC39A1, PEBP4, NOL9, NEDD8-MDP1, TRNT1, ILRUN, CTTNBP2NL, NOLC1, NUP205, JTB, NOP58, DCTN1, NAA30, AURKC, TAF11, TAPT1,
ETV5, CAMLG, SOD1, ALKBH8, SUCO, CHMP7, TINF2, DGCR8, RAD17, NOP2, RAPGEF2, GAPDH, DENND4A, TEAD1, ELOB, PSMA2, ELF1, GEMIN8, ATP6V1H, SMARCA5, GTF2B, WDR26, SUPT20H, MAEA, NOP9,
EIF1AD, GTF3C6, MPRIP, DUSP4, IGBP1, OST4, MSL2, LMNB1, TAF6L, RPL37A, TNS3, RAB6A, GTF3C5, SRRM2, FBXO5, U2AF2, UBALD2, PTPMT1, PCNA, REXO1, NVL, ZNF574, DNTTIP1, EDC4, ZNF592,
ACTN1, RABIF, YLPM1, SIK3, RPL34, TSLIG3B, EIF4E2, NUP107, VPS16, RBM12B, SETD2, ARHGEF28, INO80C, ANKRD52, RPAP3, ELOVL1, SNX6, PELP1, CCT6A, SLK, RPL14, PFDN2, CCT5, YWHAZ, TEN1,
SLMAP, FAM32A, MAD1L1, VPS29, HNRNPA1, HAUS8, TRMT1, IPO9, PPP2R3C, LRCH1, PDCL3, NOL11, METTL3, COG5, PI4KB, DDX41, MED4, RBM39, BANF1, ATP6AP2, STX18, BRCA1, RFC1, PRP4K, ALYREF,
GNB4, USP36, SCAF4, RBBP5, NUP50, YPEL5, UPF2, CSE1L, TOPBP1, MAML2, GDI2, EIF5, PLXNB2, ATP6V1E1, HAUS6, UBR4, GEMIN2, KDM4A, ORC5, MIS12, ERCC3, CSNK2A2, FDXR, AKIP1, RACGAP1,
SMC6, EIF6, VIRMA, MVD, TUBGCP3, MRTFA, CHIC2, ARL6IP1, SS18, HSBP1, PRC1, WDR70, RECQL4, FAM120A, ATP6V1B2, ZCRB1, PSMD1, RBSN, UBR5, MBTPS2, EIPR1, REV3L, PCIF1, ZNF609, CABIN1,
STRIP1, B4GALT5, DNTTIP2, SLF2, RPL36, FOXK1, BIRC2, PRDM10, RAB3GAP2, TSEN2, PFDN4, RAD9A, BTBD3, AGO2, SBNO1, PGS1, POLD2, GET4, SRSF10, RTF1, SPTSSA, RTCB, KIF20A, PSMC5, NOL6,
ZFAND2B, SLC25A28, OSGEP, RPL19, MTA1, TAF6, FANCA, KLF16, CCDC137, RAF1, LDLR, SYMPK, STUB1, PRCC, MAP2K5, RAB10, DDX19B, DDX42, NAT10, SETX, YJU2, RBM4, ACTN4, SMG1, TNS2,
VPS54, TELO2, TMX2, SLC9A7, UTP18, CENPL, SART1, ALG1L2, G6PD, ZZZ3, SKA2, NRF1, BAP1, DOHH, PPP1R35, COMMD8, SPC25, B3GNT2, NCOR2, CTDP1, MAGED2, PGK1, SPTLC1, EXOC7, IPO5,
TP53BP2, CPLX2, ARPP19, DDX39B, CDKN2AIP, NOB1, RPL28, SRRM1, MRPL48, DCAF1, DAXX, KAT2A, RAB12, TRAIP, SIM2, PPIE, PPP2R5E, RPL38, ZC3HC1, ZPR1, EXOSC10, RPL36A, GTF3A, EXOSC8, NCSTN,
PLAUR, ISCA2, ODR4, PJVK, HGS, STN1, RBM7, AKAP11, RBM27, KPNA3, COPS4, RND3, LIF, PDE7A, TMTC3, MPI, UBE2Z, LRCH3, TASOR, RNASEH2C, FBRSL1, MGLL, POT1, API5, ERCC1,
BLTP2, PPP6C, RAD51D, NSD2, SSR1, METTL16, ARMC5, YY1AP1, PPP1CA, POM121, MGAT5, RPF2, ANKLE2, CHERP, KIFAP3, ILF3, FOXD4, RPP30, TTC4, PRELID1, CELSR3, EMC1, MACO1, MAEL, ICE1,
B4GALT1, REPS1, RPL9, ADAT2, ZNF7, EMC2, DNM2, ARHGAP5, WDR83, FEN1, ATP6V1C1, PDE3A, NSUN2, RYBP, CCNE2, KMT2B, HIF1AN, KANSL3, JADE2, TRIM16L, SNX13, GTF2I, EDNRA, HERC4, MROH6,
TNFAIP1, TNP1, TRIM2, PLAC9, negCon_gene26, SLC35F6, KCND3, NIPAL3, SNAPIN, TPPP, FAM228B, RNF146, TNFRSF13B, SLC12A6, CRIP1, CDR2, CYP3A7-CYP3A51P, LARP7, AP2A1, METTL21A, NUFIP2, BSPH1, FAM219B, UBE2G1, RNF103,
TNFRSF9, SNRPA, ADD3, ITPKA, aavs1_gene82, LPGAT1, ZNF627, ASIC2, NMUR2, LINC02873, OTUD7B, PROP1, IFNW1, RAB7B, GUCY2C, ZNF473, PPID, LDB2, CCDC172, LCA5, BASP1, GATA6, ALOX5AP, PECAM1, NDN,
WNT6, TMEM126B, ZSWIM6, AGPAT1, FBXO42, ZNF619, EVI2A, MAP1S, RPRD1A, THEM5, BEAN1, NME1, SPATA2, NEUROG1, SPPL3, UBA3, MPZL1, ELOA, ZBTB14, CLCN7, NGFR, ARHGAP45, SLC25A32, ABL2, PTHLH,
ASB6, SAMD11, BLOC1S6, aavs1_gene110, CDC42EP4, GATA1, ATP6V1C2, OSTF1, WWC2, TEX13A, NUAK2, GPR162, IGFL4, SACK1F, TAOK3, CYP11A1, CFB, CLPB, ZNF677, BLOC1S5, INKA1, PHLPP1, ADD1, FASTKD2, OTOL1,
ROBO3, SHC1, ZDHHC2, FAAP20, CDC42EP3, ROBO1, DNAJC25, RRAGA, SLC28A1, VPS37A, ANP32B, B4GALT7, RAB40C, CCDC60, MED25, AK4, SLC17A5, ADAMTS5, GABARAPL2, PPP1R14B, F11R, PLIN5, OGFR, VPS39, SLTM,
CDHR5, HCFC2, ANKRD50, CPSF7, BOD1, MAP2K3, FUT5, RASSF8, PPP1R18, WWC1, TMOD3, JUND, TXLNA, BMPR1A, EDEM1, AHSA1, PA2G4, EPHB2, ZSWIM8, USP9X, BARX2, BRWD1, SEC23IP, SLC48A1, RIN1,
SERTAD3, CYP1A1, PPM1D, DCAF5, RAP2B, B3GALT6, TSKU, NFIX, RUSC2, KDM6A, WDR20, RNF126, TBC1D4, AMER1, AHNAK, RNF214, B3GAT3, OR51I1, PIAS4, ZDHHC18, ALCAM, PTGES3, TOB2, FASTKD4, PHF6,
DDHD1, GOT2, NCKAP5L, PAWR, C8orf82, PLXNA2, UBE2R2, LIMD1, ARRB2, KANK2, ITGB1, DIP2B, DAZAP2, RB1, MAGED1, TBC1D2B, ITGA5, H2BC5, SPOP, SAR1A, MNT, CDK8, RGS10, N4BP1, IFFO1,
ACTG1, TPH2, ARHGAP22, DEPDC5, SFMBT1, ARHGAP29, TFE3, MAGI1, CWC27, AFAP1, IFFO2, AFF4, CBLL1, ITPRIP, ARHGAP35, SLC38A8, SMARCD1, WDR37, ABRAXAS2, CUL5, ARHGAP31, BICRA, PARD3, TGFB1I1, CDKN2B,
SP3, ADCK2, TSC1, CAMSAP2, FLNA, SPTAN1, CTSA, EGLN2, GRK6, WDR48, RALGAPA1, CHD6, NR2C2, RPRD1B, EXTL3, STIP1, ATG13, MAP7D1, SBF1, FHL2, AGAP1, PPM1F, ADCY6, HIVEP2, ZBTB1,
TNIK, KRT18, LCOR, GSK3B, MIGA2, RB1CC1, USP7, TRIM33, PTEN, ANKMY2, SLC66A1, HEXIM1, EPB41L2, ARIH2, PLEKHN1, TAB1, FAF2, CYRIB, ACTB, CBFB, MOB2, TAOK1, AGAP3, CEBPB, MAP4K5,
FRYL, PPP2R2A, EGR1, CAB39, SUFU, SPTBN1, RBM5, TSC2, SLC30A1, PTPN12, CDKN2C, GPR3, CTNNBIP1, NFIC, ASAP2, PDCD10, FLCN, EHMT1, EXT2, FRMD6, LRIG1, PLXNA1, ZCCHC14, TCF7L2, PHIP,
TAOK2, RALGAPB, ARHGAP21, SRGAP2, EXT1, HSP90AB1, ROCK2, NDST1, GNAS, KCTD10, KEAP1, SLC35B2, SAMD1, KMT2D, RUNX1, LATS2, CAND1, KCTD5, SAV1, SETD1B, NRP1, AXIN1, MAP4K4, PTPN14, AHR,
ARNT, KIRREL1, NF2

Screen: Cell-essential genes and growth restrictive genes in hTERT-RPE1, Mutation: TP53 (ETG:7157) KO
Authors used their newly developed DSB-independent, genome-wide CRISPR screening method, termed iBARed cytosine base editing-mediated gene KO (BARBEKO).|Authors used a cytosine base editing enzyme to generate KOs instead of a method relying on DSBs.
Cells: hTERT-RPE1 (Retinal Pigment Epithelium Cell Line)
Setup: Timecourse, 15 Days, Mutation: TP53 (ETG:7157) KO
Phenotype: cell proliferation
